Organism: Homo sapiens
Source: Harmonizome dataset LINCS L1000 CMAP CRISPR Knockout Consensus Signatures
Set type: gene perturbation
Association: gene-gene associations by differential expression of gene A following perturbation of gene B
Measurement: gene expression by L1000 assay

Increased expression (250):
HAL, HERPUD1, GNAS, XIC, NUDT9, XPO7, GPM6B, AQP3, IRS2, TYRP1, CHAC1, BLTP2, TFPI2, TUBB2B, NIBAN1, IFI27, HSPA5, HSPA1A, DNAJA3, SLPI, DDIT3, DNAJA1, TNFRSF10B, OXTR, DDX21,
BCAT1, PKD1P1, EIF2S3, FLRT3, MT1X, ADGRG6, SCG5, MT2A, KRT1, LRRFIP1, ROBO1, NPIPB3, LAMP3, SCUBE2, SYBU, LGALS3BP, EIF5A, PSAT1, MKNK2, MT1HL1, VLDLR, LCP1, GPC3, INHBE, NAV2,
MYH10, ABLIM1, FABP5, CNTN1, ATIC, NPIPA1, HSP90AA1, DEFB1, FGG, MT1E, PXDN, LMO3, XRCC5, ZNF318, FN1, HOMER1, EIF5B, CRABP1, ZFAND5, MT1H, ZNF160, AKR1C2, SARS1, S100A7, DDR2,
IER5, HSP90AB1, PIK3CD, WARS1, C14orf132, ATF3, DKK1, ANXA1, FABP7, SNAP25, RET, SLC18A1, AHNAK2, CAV1, RBMS1, DTX4, ASS1, CDKN1A, EGR1, ATP1B3, NEBL, EIF5, TMEFF1, HSPD1, SERPINB2,
IGF2BP2, ATP1A2, CSRP2, ADGRL2, KCNJ16, MYO1B, L1CAM, CX3CR1, PLLP, LRP4, TOMM20, COL2A1, GREB1, CHEK1, PEG10, CX3CL1, SMARCA1, SLC75A1, TNFAIP3, ZNF721, VDAC2, SH3BP5, HSP90B1, MARF1, CADM1,
NOLC1, NSG1, SH3GL2, SMARCC1, OSBPL9, HELLS, KARS1, DNTT, GANAB, PPARGC1A, FGFR1, ATP2B4, PDIA6, WNK1, HUWE1, SPRED2, ARID4A, MSLN, FGB, MSX1, PBX3, MYO1C, PHIP, MAP1LC3B, OPHN1,
FOSB, KRT5, ATP1A1, RASSF2, SEMA5A, PCDH9, CALCA, DSG1, ASAP1, EMP2, ATF4, DNAJB2, MT1G, NOTCH2NLA, MBD1, MFAP3L, BMP2, OLFML3, EIF6, MFSD12, GPC4, IARS1, ABCA12, COL6A1, HSPH1,
HMBOX1, LMO2, NCALD, FAM222B, IFI6, NUP93, SSBP2, MAOB, TPBG, SPINK5, GARS1, EIF4B, CDH2, ANK2, PFKFB3, DDX42, SCGB1A1, LORICRIN, ANXA3, TMEM45A, SEC14L1, VCL, OXA1L, FEZ1, ALB,
SPRR2B, RRAS2, HSPA6, STXBP2, SERPINB4, KCNK12, DDIT4, GAS7, SERINC3, GLDC, LRIG1, DDB2, CPS1, SCEL, FAIM, C9, PABPC3, TUBB6, SLC35E3, CHST11, RPN2, PER1, HOMER2, ALDH1A3, BEX1,
CDV3, ANXA5, PRRC2C, PLIN2, ANKRD11, MOXD1, MACF1, UGT2B28, SLC2A3, USP6NL, NR4A2, CRCT1, MALT1, CYB5R2, ZNF638, CNBP, FBXW7, STK10, TUBB2A, DKK4, MPDZ, PEBP1, RBM34, FGL1, FGA

Decreased expression (248):
RPS4Y1, MAP7, TMEM158, LTF, TFF1, SELENOP, TPSAB1, PLA2G2A, TFF3, MMP9, TNNT1, MMP12, IGFBP2, ADAMDEC1, KRT20, RNASE1, PMP22, TCN1, DCK, MMP1, KRT19, GNA11, C1QA, H1-2, HEPH,
LXN, OLFM4, VCAM1, KDM5D, MAD2L1, COXFA4L2, GPX2, SORBS2, ENPP2, CLCA1, DPM3, DIPK1A, EVI2A, C1QB, THAP12, UGT2B17, NID2, MUC5B, EIF1AY, LYZ, SLC44A4, LGALS2, AKR7A2, RTN2, AKR1C3,
GNG10, GALNT1, MPC2, PDGFRA, FUCA1, CHI3L1, CTSH, SPINK4, ENC1, TOX3, CEL, CPA3, TXLNA, APOBEC3G, GRAMD4, GALNT3, ALDH3A2, PHACTR2, CA12, EPS8, NPM3, DUSP5, SUB1, RPA3, TRIB2,
FIS1, AREG, MS4A6A, TMEM14A, RNF19B, CHST2, RAMP1, JCHAIN, S100A8, CAPZA2, AOC1, RARRES1, PLAU, SFRP4, MS4A4A, HBB, ADORA2B, HNMT, CD14, GSAP, PLN, APOBEC3B, DCXR, HCLS1, HOXC6,
CDH11, ZBTB18, TMEM126B, PTGER4, SMPDL3A, HPGDS, NR2F1, JAG1, RAB40B, MUC2, MARCKSL1, REG1A, PLEKHF2, RFK, COL10A1, SEC23A, ASPN, CSF2RB, PFDN4, CD320, PCP4, TSPAN6, HMGN4, TNFRSF14, HBD,
CXCL3, AK1, RBX1, TMEM14B, AP5M1, SRGN, ALDH1A1, AKAP7, LGALS4, FCER1G, DBF4, IL18, BAMBI, HPGD, COMP, TSPAN1, PRKACB, FAM3C, CD48, PLA2G7, DAB2, ADAM9, ITGB3BP, CHKB, ITGAE,
CCND1, CCL19, ECI2, MAP3K5, ANPEP, SLC37A4, QPCT, TMEM106B, COMMD8, TM4SF1, GJA1, BTK, TFEC, SDC2, DUOX2, GALC, SOCS1, ACTN1, EMP3, PHYH, PDLIM3, GRIA2, DNAJC15, HDDC2, CST7,
CD163, CILP, PSMB3, GPX3, FCGR2B, SAMSN1, PTGES2, CYFIP2, GET1, LY96, MRPL12, PRR5, CEACAM5, NOTCH1, BAD, IGSF6, TWF1, CCL8, LSM7, IKBKE, FOLR2, MEST, NIPSNAP2, DEPTOR, METRN,
H2AC25, CENPM, CDK1, DDAH1, MYB, MLF1, EGFL7, PSMD3, SLC46A3, GCLC, FABP6, TGFB1I1, MCOLN1, CXCL9, ACSL5, PCK1, CCR2, SLC27A2, PPP2R3C, PHLDA2, CENPX, PSTPIP2, HOPX, CLEC10A, ANKRD10,
CREG1, TMEM38B, EVA1B, TMEM176B, MYCL, HES1, DDX3Y, NHERF1, IL7, MFAP5, DACH1, MTA1, GSTO1, GZMA, ZSCAN18, SLC25A11, EML3, NDUFB7, CLDN4, TAGLN, SH3BGRL, UTP18, EFNB2

Set: CACNA1A
calcium channel, voltage-dependent, P/Q type, alpha 1A subunit. Voltage-dependent calcium channels mediate the entry of calcium ions into excitable cells, and are also involved in a variety of calcium-dependent processes, including muscle contraction, hormone or neurotransmitter release, and gene expression. Calcium channels are multisubunit complexes composed of alpha-1, beta, alpha-2/delta, and gamma subunits. The channel activity is directed by the pore-forming alpha-1 subunit, whereas, the others act as auxiliary subunits regulating this activity. The distinctive properties of the calcium channel types are related primarily to the expression of a variety of alpha-1 isoforms, alpha-1A, B, C, D, E, and S. This gene encodes the alpha-1A subunit, which is predominantly expressed in neuronal tissue. Mutations in this gene are associated with 2 neurologic disorders, familial hemiplegic migraine and episodic ataxia 2. This gene also exhibits polymorphic variation due to (CAG)n-repeats. Multiple transcript variants encoding different isoforms have been found for this gene. In one set of transcript variants, the (CAG)n-repeats occur in the 3' UTR, and are not associated with any disease. But in another set of variants, an insertion extends the coding region to include the (CAG)n-repeats which encode a polyglutamine tract. Expansion of the (CAG)n-repeats from the normal 4-16 to 21-28 in the coding region is associated with spinocerebellar ataxia 6. [provided by RefSeq, Mar 2010] (NCBI Entrez Gene Database, 773)
Link: https://ncbi.nlm.nih.gov/gene/773
